Organism: Homo sapiens
Source: Harmonizome dataset Tahoe Therapeutics Tahoe 100M Perturbation Atlas
Set type: drug perturbation
Association: gene-drug perturbation associations by differential expression of gene following drug perturbation
Measurement: gene expression by RNA-seq

Increased expression (100):
MT2A SAMD4A POTEF HSP90AB1 GPRC5A TPM3 PLOD2 ROBO2 ERO1A IGFBP3 APLP2 IL6 SOD2 WAC RPS27A ENO1 PCBP2 DOCK4 DOCK5 EEF2 PPP3CA FTH1 HSP90AA1 COPA MSN
ITGB1 ARHGAP26 FMNL2 FAM107B FLNB UBA6 ERBIN HDGF DNAJC5 BNIP3L UBC KTN1 CHD1 AKAP12 CYP24A1 MAP4K4 CDCP1 ITGB5 LAMC2 BRD2 PLS3 ZBTB20 B2M HIVEP2 CCL5
EGFR CFLAR HNRNPA1 GLG1 PYGL DIAPH1 ACTN1 HLA-A BCLAF1 GRAMD1B SLC4A7 SRRM2 AP1G1 RPL3 TBC1D8 ITGA2 MCL1 MLLT10 MYL6 PTBP2 AKAP13 ACTR3 MYH9 TJP1 BCAR3
RANBP9 ITCH FNDC3B MT1X SFPQ EDIL3 HLA-B IBTK AXL RPS2 CITED2 ANXA5 BIRC3 PPP1R15A RAB18 NEBL RBM25 JMJD1C RNF145 CCNL1 BIRC6 SREK1 CXCL8 ARHGAP29 PTPN14

Decreased expression (100):
GAPDH, VIM, HSPA5, TFPI2, TMSB10, TM4SF1, CYP1B1, FTL, TXNRD1, ACTG1, IGF2, RPS21, HNRNPA2B1, RPL19, SLC38A2, DENND4A, TPT1, MKLN1, RAD21, PABPC1, HDAC9, BICC1, IER3, HSP90B1, KLF6,
TMEM123, SMAD2, YWHAE, RERE, RPS19, KYNU, PDE4D, EIF3H, RPL23, AP2B1, SLC7A11, SERF2, GNAS, RPL35A, RPL32, DDX5, AK1, RPL8, FUS, RPL7, RPL4, YWHAZ, RPL34, RPLP1, PTMA,
HMGB1, BIRC2, RHEB, PTK2, SRGN, NAMPT, RPL38, ADGRG6, GNB1, CAVIN1, FKBP10, BASP1, CHN1, SCD, NQO1, BABAM2, ILF2, NCOA7, SPIDR, RPS24, S100A10, USP34, RBM39, TFRC, RPS5,
UGDH, RPS8, HNRNPH1, RPL11, SEMA3A, COTL1, CLTC, RPS29, NUCKS1, AGO2, CDK12, PARK7, RPL6, THSD4, AHNAK, SLC38A1, PSMC6, RPLP2, NABP1, BTBD7, KDM3A, HMGA1, IFRD1, PPP2CA, NEGR1

Gene list: Ritonavir_NCI-H2030
Ritonavir perturbation in NCI-H2030 cell line (Tahoe Therapeutics)
